CPC006 PC3 6H-cay10618-10.0
Homo sapiens, Enrichr library LINCS L1000 Chem Pert

Set type: genes differentially expressed after treatment with a drug or compound
Resource: https://clue.io/

Up-regulated or higher (46):
CD4, EP300, CCR1, AKT3, RAC2, CLN3, ADH5, AMIGO2, KRT84, IL22RA1, HIGD1B, CCND2, CEP76, ARRB2, LMO4, BMP15, ZNF83, COL4A3, XK, CASQ1, HIGD2A, PAX4, IGHM, ASPH, CEP72,
GJB3, ATP2A3, ALG8, AKAP13, ATXN2L, SNRPD1, FLJ42627, CPD, ADCY2, FPGS, PLCE1, COPZ2, FRMPD1, PTK2B, CASP1, BBIP1, NOTCH1, SHTN1, NOSIP, CD81, CDH3

Down-regulated or lower (20):
KIF18B, STAT5B, RECK, ID4, EED, KAZALD1, PPWD1, NPR2, MAPKAPK2, DTNA, ALDH6A1, GRIN1, ADCY2, DCAF7, EID1, COL6A1, CD24, PMS2P5, HAVCR1, KCNJ12
